Perturbed factor: ATF3 (DataSet_01_33)
Organism: Homo sapiens
Source: KnockTF
Method: differential expression after knockdown or knockout of a transcription factor or cofactor; direction is not given

Most changed genes, in the source's order (500):
CLDN17, MTERF2, PER3, SULT1B1, TMEM254, NID2, LOC645158, DYNC1I1, ZNF541, PLPP4, SERPINB3, TREML3P, SEPTIN4, SLC35G3, LINC01600, TPSD1, LINC00339, SLCO4C1, STRA8, LY75, ADRA1A, JAKMIP1, TOX, VANGL1, FBXL19-AS1,
VWA5B1, CYTIP, STPG4, MYF6, CETP, ZNF462, UBE2K, GC, KIAA0408, TNIP1, BRINP3, HOATZ, EBF2, RIPOR3, ADAMTS4, KL, ITM2A, KLRF1, CLEC5A, LOC348761, KCNA7, SALL3, UGT2B15, PLAAT1, ATP8B4,
IL18R1, GRIA4, UNC5D, CCDC89, EHD3, STC1, ZNF667, SPZ1, EFEMP2, UGT2B11, TREH, HOXC11, PROX1, EDIL3, ADH1A, ADAM2, EFHC2, GCSAML, ST18, POLR2M, FAP, CLDN8, GPLD1, FRAT1, CLDN18,
FOLH1, G6PC1, LYZL6, TNC, ST20-AS1, FAM209B, RIPPLY1, TRIM60, P2RY14, CABP2, JAM3, ACKR3, ZNF804A, TNFRSF17, ZP1, ZEB1, AR, BTLA, CACNB2, TREX2, DPP6, TRIM63, KIT, NNMT, BRINP2,
CHRNB4, GAL3ST3, MSR1, KDM8, GSC, CRMP1, CLDN2, C14orf39, UROC1, ZNF702P, CDH11, HCG4B, CSMD1, FLJ32063, PDZK1, SELENBP1, TMEM169, HPR, CCDC85A, SYT4, KRT2, HOXC12, SLC2A4, UGT2B17, MMEL1,
THBS2, GNRHR, OR10H1, ESRRB, SCN2B, ADGRL3, GOT1L1, FNDC8, CD300LG, MAB21L1, RFX4, SYT6, IGLL1, CTSG, SCCPDH, LEFTY2, VHLL, VCX, CHRM3, GSTM3, LINC00161, XAGE1B, RLN1, DDI2, ASTN1,
DEFA4, ACSM2A, KLHL33, SNURF, TMEM132D, KLB, HMGCS2, SLC7A4, HS6ST3, SERPINA10, MCHR1, FCN2, ANKRD7, CETN1, RNF175, C9orf57, NRG4, ZSCAN1, CTSW, SSMEM1, PRKD1, UGT2B7, ATF3, PCDHAC2, ATP12A,
LOC541473, TBX4, SLCO2A1, ID4, IL17A, MYO3A, SELENOV, ENTPD1, C12orf56, OR10J3, SCN9A, DAPL1, LOC339524, KEL, THNSL2, TEX28, GPR176, OR1F1, NEFL, TMEM140, CDH7, GLYATL1, IGFL2, ARHGAP30, DDX4,
CD1C, BARHL1, HTR4, ANO5, SLC5A3, SPON2, TXNIP, ZNF615, SLITRK1, IGSF21, CCDC198, CCN4, TP53TG1, FADS6, ACKR4, TAS2R60, SGIP1, STON1-GTF2A1L, CD34, SNX20, PRTFDC1, PAPPA2, SIX3, FMO1, CTSF,
GCSAM, TMPRSS2, LRRC25, CFAP300, RFPL1, UBXN10, MRC1, OR1D2, RAPGEF4, ACVRL1, HEPH, CYSLTR2, GDPD2, LOC100192378, ALPK3, ANAPC7, MC3R, ZFP69B, GUCY1B1, RLBP1, MAP4K1, SFTA1P, TRPC6, IRX2, BCL2L14,
IL2RB, AQP4-AS1, KLHL1, SLC6A15, DERL3, ZNF608, NETO1, CSMD3, PLA2G12B, PPFIA4, ZFR2, SLC39A12, TCEAL1, MFAP3L, PRELP, GPHA2, COL23A1, AMIGO1, ISLR2, MPP4, NEUROD6, FEV, PLA2G4F, TBC1D29P, CRH,
TMEM196, KCNK12, TAS2R40, S100Z, LINC00052, C6orf15, CYP4Z1, AQP10, CBS, PRUNE2, IFT70A, DENND4A, CCND2, GIMAP7, CLCNKA, CEACAM21, ROS1, OR52B2, GRM8, SPATA8, NEUROD2, RLN2, FCER1A, GRK1, PPDPFL,
EN1, EOGT, CUBN, ST6GALNAC3, GRIK4, S100A8, AMPD1, ANKRD52, KNCN, HTR3E, SLCO5A1, GSTM2, MIR9-2HG, JPH2, TLX1, RHEX, TSPAN11, UGT2B10, ODAD1, PLEK, UNC5CL, EMX2OS, CLUL1, SND1-IT1, PDE1B,
CLEC1A, KCNJ2-AS1, MTTP, CRMA, CCDC27, FMNL3, AKR1B10, FASLG, KIR2DL4, HYAL4, PI15, PCBP3, SPRR3, COL1A2, ZNF431, MLANA, KIR3DX1, NYAP1, CPA3, TSLP, CACNG2, RNF213, TBC1D21, TUBB1, APLF,
UTS2B, TMEM174, SLC26A4, CYP4A11, MEP1A, KRTAP12-2, MPEG1, PGBD1, SERPINE3, ZNF570, CLC, IL17F, KRTAP12-1, CFAP46, LOC730101, NCAM2, SOD3, CNBD2, PKD2L2, SLC5A5, HSPB7, EYS, TRPV5, TMEM95, LINC02908,
VIM, NOX1, KCNA10, HENMT1, TRIM53AP, SCN1B, CHRNA1, FBXO40, FGF22, NCF2, IP6K3, TRPM5, KCNA5, ZBTB12, GHRH, TCL1A, SST, B3GAT1, MOG, CHRM1, ACOT1, CRYBA1, TMEM176B, GPC6, KIF19,
NEUROD1, OR6M1, ADH1C, CCDC73, OSBPL7, HP, LILRB3, OR2M2, HTR6, HORMAD2, DYNC2H1, SAMD7, FLJ42393, MS4A3, RTL3, ARL14, NRIP3, LRFN2, PLCXD2, ATP6V1B1, LHX5, DEFB119, TESPA1, GDPD4, ITGAX,
C2orf78, CCR2, LOC100128098, TTPA, ULBP1, H3C11, TAFA3, TTC16, APOBR, SELP, TRIM54, SLC26A2, ACOT2, CSF3R, SLC66A1LP, CDK6, CHRNB3, MAF, ADAMTS1, DSG4, TLL1, IRX1, LOC339803, ATG9B, TSPEAR,
SLC22A10, GATM, CPEB3, SPTSSB, MRGPRE, OPRK1, PEX11G, ZMAT3, ANK1, SPATA12, CCT6B, KCTD19, PRKN, FMN2, GLI2, TMC2, FBXW7, RTP1, NEK10, CD5L, GAPT, IL34, BPIFA1, IL2RG, EGFL6,
ABI3BP, GBP2, DAZL, ZPBP2, SLC5A1, SLC5A10, KCNJ10, NTRK1, ACVR2B, EXTL2, RGN, MTCL2, SOSTDC1, LOC730227, SLC36A3, HSF2BP, FAM218A, OR10T2, CHST8, CYP2C9, PRMT8, SLC28A1, MPZL3, SLC17A1, BAGE4
